Gene list: MAP4K3
Species: Homo sapiens
Database: Harmonizome dataset LINCS L1000 CMAP CRISPR Knockout Consensus Signatures
Description: mitogen-activated protein kinase kinase kinase kinase 3. This gene encodes a member of the mitogen-activated protein kinase kinase kinase kinase family. The encoded protein activates key effectors in cell signalling, among them c-Jun. Alternatively spliced transcripts encoding multiple isoforms have been observed for this gene. [provided by RefSeq, Jul 2012] (NCBI Entrez Gene Database, 8491)
Link: https://ncbi.nlm.nih.gov/gene/8491
Set type: gene perturbation
Association: gene-gene associations by differential expression of gene A following perturbation of gene B
Measurement: gene expression by L1000 assay

Increased expression (249):
HSPA1A, DKK1, AKR1C2, GNAS, CES1, ID1, CYP4B1, ALB, SERPINA1, SPINK1, MAGEA3, GLUL, ASPN, CCL20, DHRS2, NIBAN1, XIC, DPYD, FGG, GNG11, MNAT1, AKR1C1, LY96, ADGRG2, CHAC1,
ROBO1, SFRP4, IFI27, SIX1, CPB2, KYNU, EXT1, GUCY1A1, ODC1, RBMS1, PPP1R15A, MAGEA12, FIS1, ALDH1A1, SERPINA3, YTHDF1, IGFBP1, GPC3, APOA1, GPRC5A, MAFB, LAMB3, TSPAN8, ZIC1, CNTN1,
IFI16, ADRB2, KRT19, DCN, GADD45A, APOA2, CHIC2, EGFL6, EMP2, ADO, IL1RN, CX3CR1, COL5A2, JUNB, KIN, GULP1, SNAP23, FGA, PSMF1, JMJD6, SLC38A6, CFB, SALL1, PMM2, MVP,
BBX, LBH, CAPRIN2, DYNLL1, EMP1, DDIT3, TSPAN6, GATA6, AKR1C3, APOC3, FGB, CFH, AHSG, GBA1LP, RGS4, POLR2D, TBCB, OGN, STC2, MICAL2, KRT13, GALNT3, ADM, SRPX2, GPNMB,
C1orf54, ASS1, USP6NL, ALDH1A2, FOLR1, IRS1, SMARCA1, TPD52L2, HTR2B, CST1, HNMT, DAD1, TPST2, CD1E, EDN1, RHOB, MLLT11, KCNK12, DNAJB9, CPVL, AASS, PIK3C3, S100A11, LGR5, P4HA2,
APOB, TRAPPC8, BMP7, GREB1, PTGER4, CSRP2, ASGR2, S100A10, ENAH, ALDH3A1, PDLIM4, TNFAIP3, SOX11, COL16A1, KCTD12, PELO, ANKRD1, VTCN1, MEF2A, TTR, RCBTB2, TRIB2, TAF10, INTS6, EFEMP1,
TSPYL5, SNAI2, DEPP1, COL11A1, BAZ2B, SCG5, ZNF423, ORM1, NDFIP1, FXR1, ASAP2, MARK1, LPAR6, LAMC1, CAVIN3, TMEM260, IGFBP6, SAT1, PMAIP1, APOH, FKBP11, PENK, TNS3, FMOD, NCOA3,
LCN2, TTC17, SERPINB2, AMBP, ATP9A, TM4SF4, PAH, MEX3C, OSER1, AKR1C4, STAT6, ID4, LYPD1, ABHD4, BTF3P11, ME2, KLF2, EPHX1, CDO1, NPC2, BANF1, SGK1, C1S, PLA1A, SYNE3,
VTN, HAS2, RPP38, TGIF1, ICAM2, GDPD5, LEPROT, AOX1, PON3, SLC2A10, TIPARP, DNAJB2, KRAS, AKR1B10, REEP5, MIR22HG, SLC7A7, GARS1, TRAF4, LANCL2, UGT2B4, ABCC2, PPP2R5E, SAMD4A, KIF5C,
WARS1, AFP, RUNX1, SRPK2, BCL2L1, S100A2, PLEKHF1, SPAG7, NFE2, MYO1B, AGT, FRS2, DNAJB1, YRDC, CLIC3, ASNS, ANXA2, SLC2A6, CYB5R2, CHST2, APOL1, CREG1, RAB11FIP2, MEOX2

Decreased expression (250):
PCNA, CA2, TFF3, TYMS, TFF1, CFD, RARRES1, DHFR, HOPX, VDAC1, AQP1, RTN2, TCTA, CDH17, MGLL, CXCL12, WFDC1, TENT5A, MAP7, SCGB2A2, MCM6, MCM4, CA12, MCM2, CEACAM5,
SLC6A8, PCLAF, JCHAIN, ADAT1, HSDL2, MS4A1, CXCL14, RRM1, RNASE3, SLN, LORICRIN, FERMT1, SOX9, ETFB, SLC22A4, KRT20, GINS2, MBOAT7, SCD5, SLC12A2, HS2ST1, PROM1, EREG, PCK1, MUC2,
SERPINE2, SKIC8, DEGS1, CASP2, HSD11B2, OAS3, CYTL1, F2R, CHGB, ZG16, PDLIM3, RFC5, TNFSF13B, DHCR7, HBD, EGLN3, CLCA1, MEF2C, CGA, ATP8A1, PADI2, PHLDA1, KCNN4, IDH2, ASF1B,
YWHAB, LCP1, HLA-F, CTSG, SLC2A5, SNRPB, PUF60, GUCY2C, FAR2, HCP5, PPA2, HLA-C, GPA33, ERMP1, HEPH, OLFM4, PKM, NPTX1, PIP, AOC1, THOC7, ZBTB18, KRT2, C8orf33, CLC,
CDC42, CAMK2N1, SCGB1D2, MCF2L, PRKAR2B, ATP10B, GREM1, OLFM1, ATP5MC1, DHRS11, IFITM1, LAPTM5, SPARC, NFKB1, CHP2, KLK7, GAL, MPO, PLCG2, SRGN, CDHR1, ATP5IF1, LY75, FEN1, DENND4C,
SLC26A3, CYP1A2, RPS4Y1, ADARB1, SCRIB, KIF20A, GUCA2A, EIF5A, EXPH5, ANPEP, H1-2, RUNX3, COX5A, PCYOX1L, LIG1, DCAF10, KLK6, AREG, IMPA2, PDGFD, NOP56, UGT2B17, CYC1, MELK, ERAP2,
TMEM63A, GINS1, PRIM1, S100A7, ATP8B4, LYPD3, LMNB1, TMX4, CHEK1, PTPRN2, UNG, SFRP1, PDE4B, ELANE, DNASE1L3, CYP27B1, DES, SOSTDC1, COQ8A, GRAMD2B, PLA2G2A, POF1B, PRPF4, SLC6A6, SLC75A1,
CCR7, ATP8B1, DPP8, RASA4, MAB21L2, NFIB, FLNC, DMBT1, SORL1, MIPEP, ARG1, INSM1, EEF1A2, CST7, RNASE2, TPP1, TPD52, DEFA4, KAZN, HMGCS2, TUBA4A, KRT17, NCALD, ENG, ORC6,
USH1C, KRT1, SPINK5, FCGBP, PLIN2, ISG15, RAI14, SCD, ACTC1, CCL5, RNF125, PRKDC, GPM6A, KNTC1, NVL, TACC1, DNAJB6, PDCD4, SUCLG2, MAN1C1, PRKAG2, CES3, DEFA6, SLC39A8, ATG3,
TGFB1, TNC, TRMT5, SLC4A1, BTBD3, OGDH, RBBP4, EAF2, DSC1, HLA-G, SDHA, NR3C2, ACAT1, ZNF665, MRC2, LRRC37A3, NR2F1, NOX1, RAB40B, FAM30A, RGS1, KIF15, NELL2, DNAJC12, ACYP2
